Organism: Homo sapiens
Source: CM4AI KOLF21J CRISPRi Gene Perturbation Atlas, Harmonizome

Up-regulated genes (247):
ABCB11, ACKR3, ACSS1, ACTG1, ADAM21, ADTRP, AGAP6, AK6, AKR1B15, ALLC, ANGPT4, APOC1, AQP1, ARHGAP35, ART4, ASB2, BCL2L15, BTBD16, BTBD3, BTNL8, C19orf85, C1orf141, CABLES1, CASR, CATSPERZ,
CBFA2T3, CBX8, CCDC38, CCDC42, CCN6, CD19, CD68, CDHR4, CELA2A, CEP164, CERS3, CFAP100, CFAP107, CFAP54, CHI3L1, CHP1, CIMIP7, CIROZ, CLCN1, CNTN3, COL19A1, CPLANE2, CRELD2, CRTC3, CST1,
CYBB, CYP26A1, CYP2C18, CYP3A4, CYP3A7, DAW1, DHH, DKK1, DNAH2, DNLZ, DYM, EBI3, EBLN1, EDN1, EFCAB12, EGR2, EIF4E1B, ERC1, ESCO1, ESPNL, F7, FAM227A, FAM228A, FCN3, FDFT1,
FGF18, FNDC1, FOXA2, FPR1, FRG2C, FXYD3, FYB2, G2E3, GABRR3, GDPD4, GDPD5, GFAP, GH1, GHRH, GJA3, GLOD5, GNAT2, GPAT2, GPRASP3, GPX2, GRIN3A, GSTP1, GSTT4, HAGHL, HBEGF,
HIVEP3, HMGCS1, HMGN1, HMMR, HNF1B, HSD17B1, IFITM10, IL13RA1, IL1RAPL1, IL21, ITGA11, ITGA8, ITGB3, ITPKA, JAML, KAZALD1, KCNE3, KCNJ15, KRABD3, KRT17, KRT77, KRTAP13-4, KY, LATS2, LINC02798,
LOC112694756, LOC124903372, LPCAT4, LRRC23, LYG2, LYPLA1, MAGEA2B, MAGIX, MAP1LC3C, MEIS2, MESP1, METTL23, MGAM, MICU3, MIEN1, MILR1, MIOX, MSC, MSMO1, MSX1, MTHFD2L, MYH13, MYH7B, NAA38, NAT2,
NKD2, NKX6-1, NLRP14, NMUR1, NOTCH2, NOTUM, NRGN, NXT1, NYAP2, OR14J1, OR1C1, OR52K1, OR56B2, OVCH1, P2RX2, PCDHGB2, PCDHGB4, PCP4L1, PIMREG, PLCD4, PODN, PON1, POU4F1, PPEF1, PPP2R2A,
PRICKLE4, PRKD2, PRR20G, PRR22, PRR4, PRRT4, PRRX1, PSG8, PTAFR, PTPRZ1, PXDC1, PYCARD, RFLNB, RIMBP2, RNF149, RNF180, RPLP0, RRH, SACK1A, SAMD5, SCAF1, SCNN1D, SDR16C5, SERPINA5, SERTM1,
SH2D3A, SHC2, SIAH3, SIDT1, SKP2, SLC23A3, SLC26A8, SLC39A12, SLC61A1, SMPX, SNTG2, SOSTDC1, SPATA31F1, SPINK2, SPNS2, ST7, STRC, TBX22, TBX5, TGIF1, TGM5, TMDD1, TMEM184A, TMEM86B, TMPPE,
TPTE, TRPC6, TSKS, TSSK6, TTLL8, UBL5, UBQLNL, UGT2B7, UNC93A, URI1, UTP18, VCX, WDFY4, WNT11, XK, XPNPEP2, ZCCHC12, ZFP3, ZIC4, ZNF582, ZNF622, ZNG1B

Silenced gene: ATP6V0D1
